Filanesib
Homo sapiens, Enrichr library LINCS L1000 Chem Pert Consensus Sigs

Set type: genes differentially expressed after treatment with a drug or compound
Resource: https://maayanlab.cloud/sigcom-lincs/#/Download

Up-regulated or higher (239):
GALNT2 CETN3 CXCL3 PIP CAV1 OSBPL3 CXCL5 RGS10 CDH1 DIRAS3 GPRC5B TMEM50A ECPAS NNMT LRRC59 CX3CR1 RPS27L PFDN4 NPTX2 PSMD9 CCL20 AKT1 PTBP2 TBC1D8 TUBB6
ABCC5 TRIM14 SERPINI1 RTN2 FKBP11 CCNB2 LSM5 GNA11 CDCA4 PTX3 CHST1 RUBCNL COPS7A PSRC1 RXYLT1 SLC39A6 TMEM158 GLIPR1 SH3BP4 ESR1 PDE4A AURKA PDGFC IL7R HSD17B11
SH2B3 KIF23 PLK1 GRIA2 RUNX1 FABP4 KLK11 CCNA1 TMX1 IDO1 EPYC CEP83 PDZD8 DLK1 KLK10 PTTG1IP GJA1 JMJD6 LARS2 SDC2 BCAT1 NUAK1 SERPINA1 ELOA NMU
ANKRD27 MT1E ITGA6 ZBTB24 BIK RGS1 SAP18 BICD2 PHLDA1 FASTKD1 PODXL SHCBP1 STEAP3 RGCC SFTPD CARTPT PIEZO1 DLC1 RARRES1 STAR ANXA10 COX7A2 FGF9 EMP3 PPM1H
GAS6 MMP9 DRAM1 CTSZ LRRC15 TOX3 SLC7A11 ICAM2 NR4A2 CTSW ZNF652 VSIG4 LTF TFF1 TPSAB1 DDX3X CAVIN1 LEFTY1 NOP16 WSB2 DEPDC1 SLTM CPB1 ABCG1 KIF20A
SLC31A2 LOXL2 SARAF GRP KCNS3 HACD1 MT1M CLEC11A PLK2 GAS1 SCUBE2 JCHAIN POLR3G EPB41L3 HSPE1 QDPR TENT5A GAL EOGT PYCARD ALCAM PCGF3 GREM1 ARHGAP15 PDCD5
ID3 TCL1A MT1F ITGB7 TGFB1 THBS1 TACC3 SFPQ PLAC8 SH3BGRL AVEN OLFM4 MLPH ZCCHC14 DOCK10 PRMT1 CERS6 C1QB TMEM204 MYO5A PWWP3A NTS RAB8A KIF14 NT5E
POSTN CCDC59 SEC62 IRS1 SMC1A TWIST1 PRKACB HAUS3 RUNX3 TNFRSF17 NUP93 PCSK1 FCMR COMP NELL2 RELB PCF11 TPM1 TOMM34 CXCL1 C3AR1 NRIP3 CXCL2 NMRK1 ADAMDEC1
ID1 COL10A1 TXLNA EHD4 BAG2 SDC3 C1QA CDCA3 CCN1 PAK4 EDF1 SATB2 SLC75A1 UBE2S DDX10 GMFG HCLS1 RNF19B SPOCK1 PMP22 UTP14A TPM4 CYTL1 FST HP
DDX39A FXYD5 ANOS1 SERPINF1 SERPINA5 NTAN1 SLC39A8 TIMM13 CAV2 SERPINB9 CD53 HOXB6 SMARCA4 ARL4A

Down-regulated or lower (244):
ABHD4, ADM, AHCY, AKR1B10, AKR1C1, AKR1C2, AKR1C3, ALDH2, ALDH3A1, ALDH3A2, ALDOC, AMACR, ANK2, ANK3, APLP2, AQP1, ARG1, ARID5B, ASPH, ATP1B1, ATP6V0D1, ATP6V1A, ATP6V1D, ATP6V1E1, ATXN1,
B4GALT5, BACH1, BEX4, BHMT2, BLCAP, BNIP3, C1S, CADM1, CAMK2N1, CBX5, CCDC6, CCNE2, CCNF, CCNG2, CD200, CD58, CDC45, CDK1, CDK2AP2, CDKN2C, CHEK2, CLIP3, COBLL1, COG5, COL1A2,
COL3A1, COL6A1, CPM, CREB5, CRYL1, CSTA, CTSA, CYB5A, CYP4F3, DCLRE1C, DDIT3, DEPP1, DHX40, DNAJB1, DNAJB9, DPP4, DSP, DTL, DUSP11, DUSP5, EFNB3, EIF1AY, EIF6, ENO2, ERGIC3,
F12, F2RL1, F5, FOXG1, FRMD4B, FRY, G0S2, GALNT6, GAS7, GBE1, GEM, GINS1, GNPDA1, GPNMB, GRK5, GSPT2, GSTA4, GSTT1, GUCY1A1, HBP1, HELLS, HILPDA, HK2, HMGA2, HMOX1,
HOXA10, HOXC10, HSPA1A, HSPA2, HSPA6, ID4, IDH1, IDH2, IDS, IFI6, IFITM1, IGF2BP2, IGFBP5, IL13RA2, IMPA2, INSIG1, IRF9, JMJD1C, JUND, KAT6A, KCNJ16, KDM5A, KDM5D, LACTB2, LAMTOR3,
LGALS3, LPIN2, LRRC17, MAB21L1, MAGED1, MAPK1, MCM2, MCM6, MDH1, MELK, MFAP4, MGAM, MGP, MLLT11, MOSPD1, MRPL49, MSH6, MSMO1, MTMR11, MX1, MXI1, NAV2, NDRG1, NET1, NISCH,
NPC2, NRCAM, NREP, NRGN, NUSAP1, OAT, OSER1, P4HA2, PAX5, PCLAF, PCNA, PCSK5, PFKM, PGD, PGM1, PLCXD1, PLIN2, PLP1, PMM1, PPM1A, PREPL, PRKCZ, PTP4A3, RAB5IF, RASGRP1,
RBM47, RCBTB2, RGS17, RGS2, RIT1, RNMT, RPS4Y1, RRM1, RRM2, S100A11, S100A14, S100A7, SALL1, SAT1, SCAND1, SELENOP, SLC15A2, SLC16A4, SLC2A1, SLC2A3, SLCO4A1, SPON2, SST, STAT1, STAU1,
STMN2, SVIL, SYNE2, TBX3, TCAF1, THBS2, TLE4, TM4SF1, TMED10, TMEM100, TMEM106C, TMEM45A, TMSB15A, TOMM70, TOP1, TOP2A, TOPBP1, TPD52L1, TRIB1, TRIM2, TSC22D1, TSPAN8, TUBB2A, TUG1, TXNDC9,
TYMS, UBE2A, UBE2C, UBQLN2, UCHL1, UCP2, UGP2, VAPA, VPS26A, VPS72, WDR26, WDTC1, WEE1, WSB1, WWTR1, YPEL5, ZMIZ1, ZSCAN18, ZWINT
